Organism: Homo sapiens
Source: Harmonizome dataset CMAP Signatures of Differentially Expressed Genes for Small Molecules
Set type: small molecule perturbation
Association: gene-small molecule associations by differential expression of gene following small molecule perturbation
Measurement: gene expression by microarray

Increased expression (99):
- ADCY7 (adenylate cyclase 7)
- ADM (adrenomedullin)
- AKAP9 (A-kinase anchoring protein 9)
- AKR1C1 (aldo-keto reductase family 1 member C1)
- AKR1C3 (aldo-keto reductase family 1 member C3)
- APP (amyloid beta precursor protein)
- ARG2 (arginase 2)
- ARMCX1 (armadillo repeat containing X-linked 1)
- BAG2 (BAG cochaperone 2)
- BAZ2A (bromodomain adjacent to zinc finger domain 2A)
- BST2 (bone marrow stromal cell antigen 2)
- BTN2A2 (butyrophilin subfamily 2 member A2)
- C1orf105 (chromosome 1 open reading frame 105)
- CCNG2 (cyclin G2)
- CENPF (centromere protein F)
- CFLAR (CASP8 and FADD like apoptosis regulator)
- CHORDC1 (cysteine and histidine rich domain containing 1)
- CORT (cortistatin)
- CRELD1 (CRELD disulfide isomerase 1)
- CSRP2 (cysteine and glycine rich protein 2)
- CTH (cystathionine gamma-lyase)
- CXCR4 (C-X-C motif chemokine receptor 4)
- DDIT4 (DNA damage inducible transcript 4)
- DHRS2 (dehydrogenase/reductase 2)
- DIDO1 (death inducer-obliterator 1)
- DNAJA1 (DnaJ heat shock protein family (Hsp40) member A1)
- DNAJB1 (DnaJ heat shock protein family (Hsp40) member B1)
- DNAJB4 (DnaJ heat shock protein family (Hsp40) member B4)
- ENGASE (endo-beta-N-acetylglucosaminidase)
- FGFR2 (fibroblast growth factor receptor 2)
- FXR1 (FMR1 autosomal homolog 1)
- GLRX (glutaredoxin)
- GTF3C3 (general transcription factor IIIC subunit 3)
- HERPUD1 (homocysteine inducible ER protein with ubiquitin like domain 1)
- HMGCS1 (3-hydroxy-3-methylglutaryl-CoA synthase 1)
- HMOX1 (heme oxygenase 1)
- HNRNPD (heterogeneous nuclear ribonucleoprotein D)
- HOXA10 (homeobox A10)
- HOXA5 (homeobox A5)
- HSP90B1 (heat shock protein 90 beta family member 1)
- HSPA13 (heat shock protein family A (Hsp70) member 13)
- HSPA1A (heat shock protein family A (Hsp70) member 1A)
- HSPA4L (heat shock protein family A (Hsp70) member 4 like)
- HSPA6 (heat shock protein family A (Hsp70) member 6)
- HSPH1 (heat shock protein family H (Hsp110) member 1)
- HTATIP2 (HIV-1 Tat interactive protein 2)
- IFT27 (intraflagellar transport 27)
- LMAN1 (lectin, mannose binding 1)
- LRRFIP1 (LRR binding FLII interacting protein 1)
- LZTFL1 (leucine zipper transcription factor like 1)
- MANF (mesencephalic astrocyte derived neurotrophic factor)
- ME1 (malic enzyme 1)
- MED6 (mediator complex subunit 6)
- MLLT11 (MLLT11 transcription factor 7 cofactor)
- NAP1L2 (nucleosome assembly protein 1 like 2)
- NR3C1 (nuclear receptor subfamily 3 group C member 1)
- OSBPL1A (oxysterol binding protein like 1A)
- P4HA2 (prolyl 4-hydroxylase subunit alpha 2)
- PDIA4 (protein disulfide isomerase family A member 4)
- PLA2G3 (phospholipase A2 group III)
- PPID (peptidylprolyl isomerase D)
- PPM1E (protein phosphatase, Mg2+/Mn2+ dependent 1E)
- PPP4R3B (protein phosphatase 4 regulatory subunit 3B)
- PRLR (prolactin receptor)
- PRSS16 (serine protease 16)
- RABGGTB (Rab geranylgeranyltransferase subunit beta)
- RCAN1 (regulator of calcineurin 1)
- RFPL2 (ret finger protein like 2)
- RGS2 (regulator of G protein signaling 2)
- RRN3P1 (RRN3 pseudogene 1)
- SEC24D (SEC24 homolog D, COPII component)
- SEL1L (SEL1L adaptor subunit of SYVN1 ubiquitin ligase)
- SERP1 (stress associated endoplasmic reticulum protein 1)
- SERPINH1 (serpin family H member 1)
- SH3BGR (SH3 domain binding glutamate rich protein)
- SIK1 (salt inducible kinase 1)
- SLC1A4 (solute carrier family 1 member 4)
- SLC5A3 (solute carrier family 5 member 3)
- SLC7A11 (solute carrier family 7 member 11)
- SLC8B1 (solute carrier family 8 member B1)
- SSBP1 (single stranded DNA binding protein 1)
- ST3GAL5 (ST3 beta-galactoside alpha-2,3-sialyltransferase 5)
- TES (testin LIM domain protein)
- TM2D1 (TM2 domain containing 1)
- TMEM41B (transmembrane protein 41B)
- TNFSF9 (TNF superfamily member 9)
- TRIM2 (tripartite motif containing 2)
- TRIO (trio Rho guanine nucleotide exchange factor)
- TSPYL4 (TSPY like 4)
- TUBA4A (tubulin alpha 4a)
- TXNIP (thioredoxin interacting protein)
- ULBP2 (UL16 binding protein 2)
- ZNF165 (zinc finger protein 165)
- ZNF226 (zinc finger protein 226)
- ZNF227 (zinc finger protein 227)
- ZNF292 (zinc finger protein 292)
- ZNF329 (zinc finger protein 329)
- ZNF350 (zinc finger protein 350)
- ZNF451 (zinc finger protein 451)

Decreased expression (100):
RGS16, PLK2, COA7, ID1, SETMAR, DUSP4, TNFRSF12A, CLN6, FANCE, MYC, TRAPPC14, EFNA1, AOPEP, SLC2A6, EGR3, EXO1, HOXC13, GRWD1, RGS19, PMS1, NMU, RPS6KA4, EEIG1, JUN, NRGN,
ASTE1, TDRD7, CLDN4, MNX1, SCO2, ADGRA3, XRCC3, ZNF354A, SRGAP2, FZD4, BAMBI, FERRY3, RAB20, TCTA, SLC6A14, PCF11, SMPD2, P2RY2, IFT20, SMAD7, MRNIP, ST3GAL1, DDX31, EIF5A2, TERF2,
SLC37A1, NT5C, CFD, POLR1G, TIPIN, UBIAD1, EPN3, ACKR3, SCAMP4, TPRA1, RAC3, SMPDL3B, SYTL2, PRMT7, BCL11B, CCNE2, INPPL1, FMO4, ESRP2, GPR19, IER2, PRKCD, RIPK4, RASSF1, LINC00115,
NXT1, CLDN9, NFKBIA, PPRC1, ZXDC, ATAD3A, TIMM50, RASGRP1, CHAC1, SPATA2L, BIK, CSTF3, DDX54, JUNB, TSEN2, CLSPN, MAP6D1, P2RX5, RRP1, RIPOR1, SIDT1, SLC38A12, KLF10, FUT1, RIBC2

Gene list: tanespimycin-1631
